Organism: Homo sapiens
Source: Harmonizome dataset CM4AI KOLF21J CRISPRi Gene Perturbation Atlas
Set type: gene perturbation
Association: gene-gene perturbation associations by differential expression of gene A following perturbation of gene B
Measurement: gene expression by RNA-seq

Increased expression (223):
SHOX, PGR, PRPH2, TAAR1, PROC, SERPINI2, TCAF2, PRG4, CCDC166, C1orf167, FOXP3, LDHAL6A, DQX1, CEBPE, SPEM1, ODAPH, DRC1, BFSP2, MOS, GPR33, IFIT1B, CCDC198, SLC22A9, TNFRSF6B, LSM7,
BTLA, GLYAT, MUC22, LY86, ATOH1, KLRK1, ADGRE3, TRH, ZNF503, SLC6A3, LAX1, ZACN, HBZ, GPR101, NPIPA8, KHDC3L, RGPD4, BSX, CA9, SPDYE11, LGI1, RAPSN, ANKRD34A, ADAD2, FLI1,
TLX2, CEP295NL, ARHGAP36, SGPP2, GRXCR2, ANKK1, LAPTM5, LTK, LRRN4CL, GPR37L1, MYEOV, COXFA4L2, TAF9B, KRT86, RHCG, VN1R1, PLAAT2, CABCOCO1, DUSP29, GARIN6, H2AC1, CCDC197, SMIM35, DRC5, TMEM119,
ALG10B, S100B, HRH4, HRH1, HLF, OR5P3, SIX6, GPR4, RLBP1, IL12RB1, CLDN9, TNFRSF19, AMBP, OR51B5, ZIC4, NHLRC4, SH3TC1, APOBEC4, OR2L5, CSNK2A2IP, MPL, ZNF835, SERPINA5, ZFP14, KLF2,
KLF1, BTNL3, RGSL1, C18orf63, NACA2, MORC1, ZP2, COL11A2, TSPAN32, TCF21, OR13A1, ALOX15B, ABCA10, ADGRF5, BCO1, CLEC18C, KCNN4, C10orf105, OSR1, SERPINB7, LY6G6D, CYP2D6, RGS8, LHX5, CTSW,
VAV1, TPPP3, C8G, EPHA10, CHRNA1, OR52N5, TEX12, ANKRD20A1, TEKT1, CLCA1, AOC1, FCGR3A, ACY3, CHRNB3, RNF39, PMCH, TMEM215, SMCO1, TAS2R46, TMPRSS13, OR14A2, NPC1L1, ADAM29, BMP3, GALR2,
NLRP9, HLA-DPA1, PTPN7, HMX1, RSPH6A, GLRA1, FGFR2, LPCAT2, TESK1, CXCL6, HAL, MLIP, SPRY4, HIBADH, ZNF624, PHYHD1, PLEKHJ1, C22orf39, SUMO4, RAB6A, IFI30, CDIN1, DNAJB12, PCK2, THPO,
CALHM2, CCT7, ZMYND8, ATAD1, NCOA5, TARBP2, PLEKHA7, TMOD4, PGF, ARHGEF10L, TAP2, HLA-DMA, PHPT1, SLC6A18, POU2F2, PIWIL4, NTHL1, HESX1, FAM184A, RAB5C, GAS1, CA10, MICU3, CLK4, TNFRSF11B,
MAP3K4-AS1, NOTCH4, SAPCD1, FAM81B, CTF1, GJA4, DUS2, SPMIP6, SEPTIN3, SAMD14, DDX19A, PSENEN, ATG2B, SERPINE1, CLIP4, ATP8B2, DDIT4L, RPS6KA6, FLYWCH2, MAP4K5, PRTFDC1, MTFMT, SMYD3

Decreased expression (106):
B3GALT2, PHOX2A, CCNB3, C2orf66, HSD3B7, NOX1, LCN15, ZNF541, REC8, BMX, UXT, EPX, ZNF804A, ANKRD45, ALLC, PGBDF, P2RY2, WDR13, C17orf113, STPG4, CCN5, KCNV1, IL16, PDE1B, POPDC2,
TRPA1, LMOD2, CCDC17, TEX19, COL17A1, ZNF347, CPSF3, SULT1A2, DRC3, C1orf159, MAP3K9, IGF2BP1, CHODL, ENGASE, HSD17B7, MANBA, TADA2B, BMP4, LRRC8E, NAGLU, FCSK, BAIAP2L2, NCLN, ARHGAP29, TRIM24,
SOX7, CAPN1, CYP2J2, MEOX2, NCMAP, PTAR1, SETD1A, SLC22A3, MIS18BP1, CLSTN1, PCSK1N, ZBTB32, DISP2, FMO4, LAP3, TRAPPC3, RORA, OTUD3, CFAP70, SEC22B, TAPBPL, HTR1A, TRAF7, TEX30, EEF2K,
IFT70B, PLCXD3, FTCD, DNAH11, KCNE3, HNRNPF, NAA15, PRDM2, RBM24, AKAP14, NSA2, EYA4, PLXNB2, CTPS1, SRP54, GRAMD2B, SMC4, SFPQ, ZC3H12C, ASH2L, DORIP1, HDAC9, IPO8, TIGD2, METTL24,
RFX3, ARFIP2, SKA2, RFTN1, TEAD4, ZNF443

Gene list: SPATA2L
spermatogenesis associated 2-like.  (NCBI Entrez Gene Database, 124044)
